Organism: Homo sapiens
Source: Enrichr library L1000 Kinase and GPCR Perturbations
Set type: genes differentially expressed after knockdown, knockout, mutation or overexpression of the named gene
Resource: https://clue.io/

Up-regulated or higher (300):
CDCP1, CDH4, PYGM, KRT75, ADGRG6, GRIN2A, OPN1SW, VRTN, BEGAIN, NPDC1, RASGRP2, MTF1, CLTCL1, AFDN, PGS1, EHD4, LHX3, FBXL12, GPR25, EIF3A, PPIP5K1, SLC2A4, ARHGDIA, PDCD6, SP100,
SCAP, ZNF287, GPT, MAPK8IP3, KDM8, PPP6R2, PAK4, TJP3, SIK1, MBD1, NFKBIE, GON4L, NFYA, MASP2, UBE3A, CDK13, ETV3, CEP290, TCP11, TBKBP1, FGF22, ZC3H14, HCG9, SNRNP35, ZNF573,
RRAGC, LCOR, POU3F3, KLHL12, C8ORF60, ADCY9, KCNJ9, RUSC2, RAPSN, AFF3, TTLL4, ANKMY1, KLHL28, KIR2DS3, VAV2, DHODH, MYO1B, GRK6, PPP4R4, CAMK1D, TOB2, RIMS2, NBR2, LRRK1, KIR2DL1,
ROCK1, RGS12, LDB1, H1-1, KCNC1, MUC7, RPA4, POFUT2, RAP1GAP, CHRNA1, CHRNE, KCNA10, TTLL5, HUWE1, KLF17P1, AP5Z1, IVD, ACTR5, LRP1B, THAP3, NDE1, TMEM8B, MAPK4, GOSR1, KLHL35,
TUT7, LOXL3, MRPL46, NPRL3, MLPH, KBTBD11, TTLL1, AAGAB, DHRS12, KCNA4, MYC, PRRG3, TNFRSF25, WSCD2, ATP4A, PPP5C, CARD10, TPSAB1, CHD7, MBNL3, ZNF212, UTP3, SLC13A4, PLSCR2, TRBC2,
ZSWIM1, AHCTF1, CUL7, DDX42, UPF3A, CACNA1E, CYTH4, RPS24, NEUROG3, STX7, LGI2, MLST8, RNASEH2B, CAMTA2, EBLN2, SEMA6B, MPP2, PGPEP1, ADGRE2, SYNM, NOC2L, APCS, DIS3, ADCYAP1R1, CNNM2,
EEF1AKMT2, IL21, MRM1, ACR, SPATA2L, POMT2, CEP63, TLE1, MRNIP, CCNJL, ZBTB40, NDUFS7, CTAGE1, TNNI3K, FZR1, GDF11, APOBEC1, CSGALNACT2, WDR73, ARHGEF15, ZEB1, PTMS, SDK2, KRT33A, MYLK3,
OXLD1, OGFR, INTS3, UBXN6, RHOH, CHMP1A, AP3B1, SYF2, ESRRA, PIK3R5, S1PR2, ZNF217, SCN8A, GRIN2C, GTF3C2, VPS50, NYX, AXIN1, BFAR, LRIG2, TNFRSF8, BCOR, BICD2, IKBKB, PDE1B,
FNDC8, NCOR1, CEP83, APEX1, DNAJC15, ULK4, DCAF4, JHY, DRC3, EIF4EBP2, ZNF839, SERPINA1, ME2, MGC2889, YIPF4, LOC100134713, SHH, FYCO1, DGCR5, TOPORS, BYSL, OXCT2, USO1, RIBC2, GTF3C5,
HPS6, MRPL57, NOP16, BCL7A, TAS2R16, COQ8B, ASIP, E2F3, HYDIN, B9D2, FBP2, ZNF696, ZNF669, CCT8L2, IDH3B, MST1L, CHRNG, CRYBA4, DISC1, KCNJ5, EEF1G, BMP3, LUZP1, MRC2, SSTR1,
RIOK2, CHRNB2, RREB1, VPS33B, MYH14, RXRB, GMEB1, AKT2, FOLR2, LHFPL2, MAP7D3, ADAM10, OR7A17, DCXR, MAGI2, GPATCH1, MFAP5, FAM153A, CDON, FRMPD1, KDM4A, MAX, MYL4, ZBTB22, RPL23AP53,
TRAPPC6A, DNAJC4, SUGP1, ZDHHC17, PEF1, CBY1, TAP2, MTRF1, ATXN7L3B, DRD4, KIR2DL4, TRHR, MCOLN1, MOB1A, MRM3, PLA2G10, CBLIF, MYG1, CD244, PTGES2, ZFTRAF1, SEC14L3, MGC2752, SLC9A2, TBL3

Down-regulated or lower (300):
CYLC1, WAPL, LHCGR, PACC1, KRT37, CRYGC, TCTN3, MED31, NCAPD3, LYSET, FAM124B, VOPP1, ORC4, CYREN, PLEKHA8P1, MBD2, VAMP4, DYNC1LI1, EXOG, CRTAP, HLA-E, ABCA2, SEZ6L, PHTF2, FRS2,
ZZEF1, IQSEC3, NR1H3, ASPM, KCNC2, SLC14A2, PPIA, LRP10, CCDC170, GNPDA1, MCM6, IFNA6, PLA2G3, USP24, LOC145678, DNM1, RPS18, MINDY2, APPBP2, OR7E24, CREB1, GPR153, BMPR1B, MADCAM1, RHOQ,
RNF111, MRPS2, DPH5, RPS6KA3, SCN1B, TIMCC, MYO9B, MTERF1, NRXN3, SLC35B1, BTD, GNG3, OR12D2, WRAP73, TOP3A, HERC3, MTMR2, RPL41, STAM, KLHL7, TTTY15, EXOC5, STX11, CUL5, PDE4D,
TBX4, KCNQ3, PCNA, MTUS1, PPM1D, ACRV1, ZDHHC3, GDI2, KIF22, MTNR1B, TPGS2, ZNF480, DNAJB12, COG2, KIT, ELOVL1, DLG2, LATS1, SORT1, TM9SF3, CEBPB, AKAP6, CCND3, SH3TC2, MPDU1,
BLTP3B, UTP18, DNM2, HHIPL2, RPL3L, SRPRA, MINAR1, RPL7A, CDC42EP4, GNA11, FLT3LG, CFAP70, OGG1, PREB, PATZ1, HACD3, PRR14L, OR1F2P, ALKBH4, PEX3, CSN2, SLC1A5, TMEM106C, E2F1, DNAJC9,
GCH1, MAP2K4, CCNB1, TECPR2, LOC100129648, TUBD1, NSD3, MAP6D1, TMPRSS2, PIDD1, OAS3, BAZ2A, EEF1A1, POLR3F, SENP5, CCT5, AHR, PARPBP, COX11, TASP1, FOXL1, RNH1, RFXAP, NXT1, DUSP12,
CTDSPL, CDK2, KEL, GNAS, RFC2, GOLGA2P5, CENPB, GLB1L, SV2A, DLEU2, MKLN1, DMAC2, ERVMER34-1, PGRMC1, TRPC7, MACROH2A2, UBFD1, KMT2D, LEF1, MAN1A2, RPL23A, RRBP1, ILRUN, C1QB, MTHFR,
DUS4L, FAM149B1, JAK2, DAZAP2, CEPT1, PRMT8, NAA38, PROSER1, PAXBP1, PTMA, HMGB1, KLF12, HTR7P1, ROM1, PADI3, ARHGEF17, ARID4B, SCNN1G, CLEC1A, SCUBE3, ZSWIM8, TPI1, FANCG, TIMP4, NRF1,
VPS54, ACTR1A, ARAP1, CDK2AP1, LOC157627, PCYT1A, LMTK2, SMPD1, NKX3-1, PNLIP, MINDY1, CMPK1, CTSL, LMX1B, SNRPD3, RECK, SARS2, DLG4, PRRX1, MR1, SLC11A1, HPCAL4, SUPT7L, TRPM3, VPS13D,
ZMYM4, TNFRSF11B, CRIPT, ESPL1, ALDH1A1, PRKY, SLC4A8, ABCB6, OCLM, NOL9, FAM168A, RRAGA, GIPC1, TMEM50A, LIPA, DNAJC13, BCL7B, ARL8B, CLSTN1, GATAD1, REEP5, DCTN5, CCDC59, PITPNA, SSX7,
RUNX2, DVL2, MGST2, TIMM10B, LYN, DAB1, PSME3, PKD2L1, TTLL3, CEBPA, ACAT2, ZIC4, RPL32, KPTN, ATP13A3, LFNG, NEIL3, CALCB, RPS6KB1, FOXN3-AS2, SYN3, THRA, CRISPLD2, MEPE, PIGC,
OSBPL10, SEC13, TMEM214, POLR2K, TYMS, LOC100128640, ZWINT, TMED9, VAX2, SPTBN4, CENPA, ZBTB14, ZBP1, NCAPD2, BTN1A1, STUB1, HNF1B, EHMT2, VAMP7, CENPN, FAM53C, GSTM2, TIMELESS, UBE2A, FGF17

Gene set: SRPK1 knockdown 96h A375
